K562 TIE2 KINASE INHIBITOR 1ΜM 24H
Homo sapiens, Enrichr library Sciplex Drug Perturbation Signatures 2025

Set type: genes differentially expressed after treatment with a drug or compound
Resource: https://jaspar.elixir.no/

Up-regulated or higher (497):
STYXL1, SAMD1, ACACA, LOC112694756, NOC2L, TNRC6A, VTA1, PPP1R12B, CSDE1, SPAG9, NCOA6, SRRM2, MCM5, GPC6, ATP1B3, TMED10, KLHDC10, HBZ, DNAJC7, SUMO2, SERBP1, U2SURP, GABPB1, NR6A1, IARS1,
AK3, THADA, CEP290, RERE, CSNK2A2, HSF1, PKP4, TCERG1, NAF1, CDKAL1, SEL1L, LAMP2, NCAM2, SFPQ, CCNF, ZCCHC8, USP45, RPS5, SLC38A5, ROBO2, TMOD3, TXNDC12, TFDP2, YARS1, DNPEP,
CAPN7, YDJC, ASH2L, SETD2, RBMX, ATP5F1B, DNAJC5, ARMC8, VIM, TOP1, TIMM50, TTC7B, FOXP1, SYNCRIP, HNRNPA1, ASAP1, KANSL2, FASN, ANKS3, NPC1, TASOR2, SLC7A11, TAOK3, TALDO1, MAP4K4,
LMAN1, HIBADH, BLVRB, BABAM2, RPL27, SCFD2, RNF24, TSEN2, HMGA1, PA2G4, HNRNPH1, ACTG1, MRNIP, PPP2R5A, RPS9, EIF5B, LNPEP, TRIP11, DDX23, WDR33, UBTF, PTCD3, DHX29, LOXL2, CCT4,
ELP4, UBE2N, DMTF1, PRAME, HBA2, DNAJC1, CTSA, SLC35F5, WT1, CORO7-PAM16, RPL11, NMU, STK38, RPL37, PTGES3, VASP, TUBB, GRIN2D, COX5B, TEC, KRT19, BTBD9, LGALS1, DOT1L, TRAPPC9,
KMT2E, CENPE, SMARCA5, PRRC2C, DGCR8, LATS1, THRAP3, ITPRID2, NFATC3, KDM2B, NSF, EIF3K, TPI1, ASCC3, DARS1, TTC17, NOL4L, NFE2L2, LDAH, ECI1, ILF3, GMPS, CAVIN1, TPX2, GAPDH,
CCDC66, PUS7, ECE1, MORC2, MLXIP, TXN2, ST6GAL1, INPP5B, INSIG1, WDHD1, RPL37A, LDLR, SFTPA2, RBFOX2, GFOD1, RNF121, BCLAF1, ARHGAP6, MARCHF8, ADAR, PPP1R9B, RAPGEF1, SCN9A, DIP2A, NUP43,
CHCHD3, NRIP1, DKC1, TMX1, BRAT1, RPLP2, LASP1, TTLL10, GNAQ, PCBP2, GSE1, SQSTM1, MON1A, LTBP4, RSU1, SLC3A2, RBM3, RPS21, RPL23, GSPT1, RPL19, ZMYM4, CHD7, DHDDS, RPL35,
RPS23, CTSC, TPCN1, CABIN1, AP3M1, BCR, EIF2B3, CDH12, SUCLG2, RPL38, AK4, CDC123, ZUP1, RBM15, MPG, RAD18, HBA1, DNAJC9, RPS8, RPS24, CPQ, DGCR2, SNX9, GYS1, BICD1,
CMSS1, EPC1, OGDH, NIPBL, EXOSC10, WDR59, SEC63, ARTN, RPS17, CSNK1A1, TMSB10, GOLGA2, ARHGAP21, KMT2A, RPLP0, OSBPL5, DPP8, DDX39B, RNF4, UBB, EDEM3, STXBP5, YY1AP1, ZC3H18, DMXL1,
ZC3HC1, SGMS1, PSMF1, EIF5AL1, KLHL8, CLSPN, RORA, TPT1, EEF1A1, NF1, KIF22, CARHSP1, CYRIB, RB1CC1, FTL, COLGALT1, BOD1L1, TDG, LEPROT, NSUN6, SOS1, PARG, SASH1, PPM1D, ELAPOR2,
PTP4A2, BRWD1, PKM, MBTD1, PKN1, ISG20L2, RFWD3, SPG7, MED14, PJA2, CCAR1, UBA52, PTPRJ, OSBPL8, MORF4L1, CMC4, CANX, ASXL2, SUPT3H, JARID2, KRT18, LARP1, BRD4, TIMM23B, SPG11,
RPL32, RPL15, EPS15, PDCD11, SMYD3, ATP2B4, CEP170, SUZ12, PEX14, UNK, TMEM184C, SMARCC1, YWHAG, RSL1D1, ZKSCAN5, VWA8, MBOAT2, PRKX, CDC42BPA, PRDX5, LRRC4B, SNRPC, PRPF4, RPS14, HNRNPLL,
DNAH8, HBG2, LLGL2, PAFAH1B1, RASSF1, MKI67, ALKBH5, KIF5B, BLTP1, HBG1, IQGAP1, FAM222B, SF3B3, SFMBT2, XRCC6, MRPS27, MUSK, TPR, ATG7, ATAD2, PFN1, ROCK1, VTI1A, TMEM120B, BCAP31,
COA1, SORCS1, RALY, RSRP1, TMEM50B, HELZ, SAPCD2, MXI1, KLHDC3, TRIP12, DHCR24, LCLAT1, FBXL18, HERC4, POTEF, COPS2, NOLC1, PI4KA, RREB1, UBE2E1, ACBD3, UBE4B, HNRNPC, PHF19, NSUN5,
RNASE3, TUG1, RBM39, ZNF143, STAT3, MAX, HSP90AB1, FANCC, EPS15L1, CCDC91, UBAP2, IQGAP2, CD53, HNRNPD, LDHA, MGAT5, ERCC1, SLC39A11, PCYOX1, MIB1, ATXN2, KIDINS220, RPL14, PPM1F, AHI1,
HSPA8, HSP90AA1, ATP11B, MAPDA, HSPG2, DCAF7, SORBS1, TMEM123, NUCB1, UBE2L3, TLE5, EIF4A1, SLC25A37, BMP2K, HYCC2, ANKLE2, TWSG1, TCOF1, TRNAU1AP, SUPT16H, KLF6, RNFT2, SLC38A1, AK2, UBR3,
ZNF346, IGF2BP1, ZNF3, LARP4B, TOP2A, PRPF40A, PABPC1, LIMD1, EIF4G1, SDCCAG8, MTREX, KIAA0319L, HBE1, GTF2I, ADAM10, KDM4C, ZNF106, ADGRB3, YAF2, CCND3, SLC35G1, UGGT2, GNB1, ST3GAL3, EIF4G3,
RPL13A, PDE8A, EIF3B, ZEB2, PIGL, MRPL13, SYCP2L, UPF2, TTC28, SIRT7, CFAP161, HNRNPR, NUBP2, COL21A1, PHF21A, ANKRD11, UBE2M, SFXN1, FTO, AEBP2, USP54, PAXIP1, GMDS, RPLP1, SPRED1,
SF3B1, HSPA4, RHOBTB3, RPS2, SMC4, SKA3, FBXO34, PRPF38A, INTS4, AFG1L, VDAC2, CDK6, RAB22A, HEPH, ZNF766, ICAM4, GNGT1, CKAP2, CHORDC1, OXSR1, PPIB, CLASP2

Down-regulated or lower (499):
SUSD1, KDM5A, ANKRD17, RPRD1A, CDK12, UXS1, DENND1A, NEDD4, CDC45, CD55, WAC, ANKRD28, DDX41, OGT, PSMD5, HOOK2, ZNF496, TBC1D22A, MED12, LTBP1, ATOSA, TFDP1, MTX2, UBXN2A, NCKAP1,
SLC6A6, PIP5K1C, HDAC8, PSMD2, UBE2B, ZDHHC14, SBF2, GAK, SND1, RAB27A, TMEM165, AHDC1, PSMB2, UTP14A, TMEM135, HARS1, GALNT5, UBA2, RPS6KC1, PTK2B, PRKCB, TMEM87B, TMEM41B, IPO11, PHF20,
MYADM, LARP1B, CSMD1, CCDC57, EIF3I, RSF1, SNAP29, INTS9, PDZD8, DNAJB6, MAN1A2, NRDC, CMTM4, POLR2J3, CARS1, CEP104, YWHAE, RHD, ABL1, ERCC6, CMIP, FASTKD1, SLC2A3, ATP13A3, RARS1,
GRK3, PRDM10, PPHLN1, TAF2, ALG13, CENPC, WNK1, MAN1A1, SLC9A1, TMCC1, GOLPH3, NAA25, RTN4, PHACTR2, TANK, ZFPM2, ARL15, SLC25A17, ST13, SLC39A3, CTNNA1, RAD9A, GDA, TFCP2, NF2,
CCDC88A, SYCP2, FGD6, CLTC, SLMAP, ADAMTS14, ACSM3, RBBP5, NUP210, ZNF611, NEK1, PACC1, STIL, CPEB4, PSME4, TMC6, HSP90B1, CHD9, HLCS, ANO10, MMAB, MOB1B, ANAPC5, DIAPH3, JMJD1C,
SCARB1, ANXA7, FDPS, PLOD1, KAT2B, POLK, AGAP1, FAM168B, NUP153, SLC2A13, FBXW7, ENOX2, LBR, ABCC4, MTFR1, LCORL, PREPL, BBX, ZNF148, PNKD, CDK13, POLR2B, SPIRE1, MAPK1, IPMK,
ANK1, AVL9, AHCTF1, ADAMTS3, ABHD2, SRPK1, ANKRD23, MBNL2, SACK1A, CHST11, GOSR1, DNMT1, WDR27, BACH2, SCAND3, IWS1, AK1, SMG6, CRADD, SCLT1, MAPRE2, FAR1, VAPB, DOCK9, UBE2K,
IMMP2L, TXNRD1, BAIAP2L1, FGF13, ELOVL6, COP1, CNOT10, KYAT1, INTS6, ZC3HAV1, VCL, SRPK2, SLC12A2, EYA3, RHOT1, TAF1, STEAP1B, VCP, SMG1, BANP, SAMSN1, SMAD3, ZNF621, PPP6R2, NACC2,
RIC8B, CFDP1, BZW2, CWC22, TSLIG1, BUB1, PICALM, SAFB2, CCDC137, KDM6A, CDYL, RAB33B, SPART, CYTH1, GPC5, TCF12, MTDH, ESYT1, STT3A, PAFAH1B2, MARK4, SRSF10, MTMR3, TMEM209, CEMIP2,
HDAC4, KRIT1, CLIC4, DTNBP1, ATG2B, PHLPP2, FLT1, RASSF3, USP48, ATP2A3, GBE1, ZRANB3, ZC3H4, DOCK8, BRIP1, NGLY1, XPO4, ANKRD52, RAD51B, ODR4, TNKS, CNST, EXOC4, HBS1L, ARID2,
PPARD, TNIK, ST7L, ZCCHC7, TENM1, ADGRE2, KIAA1328, H2AC6, SEC24D, GNL1, TFRC, TMEM217, CDK17, RC3H2, PLCB1, CSPP1, YIPF6, PARVB, LARP4, DIDO1, AOPEP, FANCI, UBR5, FRRS1, GTF2F2,
EPB41, FBXL13, UBA6, UBAC2, LONP1, ACAD10, TBL1XR1, PLEKHB2, BST2, BMPR2, PISD, ATP6V1D, PSMA1, HIPK3, LYRM7, TTBK2, CEP152, BPTF, PTBP3, BRAF, FNDC3B, EEA1, SRBD1, GPCPD1, MARK3,
TNRC18, TET3, LUZP1, MYO18B, HSPA5, DIS3L, UBR1, NMT1, TNFRSF10A, EML4, ELOF1, TTC7A, MSN, CTSD, SHLD1, NETO2, ESRRB, PTPN1, IFT88, MED27, DAD1, PARD3B, ATP6V0E1, GALK2, SLC71A2,
EXOC6B, PROS1, TUSC3, MND1, TIPIN, SSR1, ABL2, KANK2, USP7, ITCH, FOXRED1, SCAI, MYO9A, KAZN, BCAS3, ARID1B, CPED1, KIF2C, AAK1, RBM14-RBM4, VPS13B, JMY, H3C4, NSD3, CLIP2,
MED15, RELN, WHRN, QKI, MCU, RAB5A, RNF217, GART, DDHD1, HEATR1, RABGAP1L, VMP1, RAB7A, ST8SIA6, APBA2, RC3H1, SNRNP70, GOLGA4, ACAP2, EIPR1, EIF4B, ZNF721, ATP2B1, IKBIP, TMEM131L,
EIF2S3, JAK1, DST, CRPPA, ADARB1, SAMD4A, TRUB2, NDUFV3, SLC7A6, KMT2C, MYO3B, SATB2, TXNL1, DSTYK, NSD1, OGA, N4BP2L2, NUP214, RAD51, INPP4A, SBNO2, SEPTIN9, MAPK6, GFPT1, FAM178B,
OPA3, PPP3CA, SLC35E2B, PTGES2, MKLN1, COA7, TEX10, TMEM59, DLGAP3, SLCO2B1, UBE2O, PPP2R2A, PTPN12, IL10RB, MARCHF3, ARHGAP11B, PPP2R3C, EGLN3, PLCL1, FBXO11, P2RX1, RANBP9, AHCYL2, STAG2, MAP3K2,
USP14, RAB3GAP2, NUMB, FAF1, WRN, CEP85L, GIPR, SLC38A2, KDM3B, USP34, FBXL20, KLHL22, ZNF146, H4C8, TBC1D8, EIF2S2, RUNX1, SPATA17, PHTF2, DSCAM, DCP1A, POU2F1, PHC3, ARFGEF2, RABEPK,
ZNF609, NAV1, FAM193A, MMS22L, ABCE1, SEC61A1, VPS50, MACF1, TIMP1, RARS2, UQCRH, MDN1, ARL8B, SPRED2, GATAD2A, ATP11A, DNAJC3, CDCP1, RUFY2, TMEM181, XRCC4, ACSL4, CSTPP1, RCC2, RBBP4,
MYBBP1A, ZMYND8, PCDH9, KRT8, SNX13, MED13, INTS8, GATA3, PRKCSH, NSD2, DLG1, ARHGAP24, MEF2C, AGO3, NDUFAF6, MITF, PANK3, PAN3, ANTXR2, SLC25A21, KIFAP3, MICU1, FLVCR1, ITGB5
